# BE-49-XN43_0.01uM

Organism: Homo sapiens
Source: Harmonizome dataset NIBR DRUG-seq U2OS MoA Box Gene Expression Profiles
Set type: drug perturbation
Association: gene-drug perturbation associations by differential expression of gene following drug perturbation
Measurement: gene expression by RNA-seq

Dose=0.01uM (Novartis)

Decreased expression (2):
RPL11, NFKBIA
